Organism: Homo sapiens
Source: CM4AI KOLF21J CRISPRi Gene Perturbation Atlas, Harmonizome

Up-regulated genes (281):
ADAP1, ADH1A, ADRA1B, AIPL1, AK1, AKAP7, ANGPTL6, ANP32B, AOC1, APOA5, APOL1, APOL6, ARHGAP20, ARHGAP31, ARMCX3, ARPC5, ARRDC2, ASAH1, ASB1, ASB6, ASCL1, ASPHD1, ASTL, ATOH7, ATP5PD,
BCL11B, BPIFB1, BPIFB4, C22orf42, CARD16, CCDC141, CCDC18, CCDC196, CCDC7, CCNA1, CCNB3, CD53, CD79A, CDADC1, CDC14B, CDKN3, CEL, CELA3B, CEMIP2, CFAP65, CFHR3, CHCHD3, CHD1L, CHRNA1, CIDEA,
CIROP, CLDN22, CLEC17A, CLEC7A, CRYBB1, CSAG3, CTAG2, CTTN, CYB5A, CYBRD1, CYP2W1, CYP3A4, CYP4A11, DDN, DEFB131B, DHFR, DMRTC1, DNAJC22, DOCK3, DOCK5, DOK2, EDNRB, EGFL7, ELF2, EN2,
EPCIP, FCHSD1, FGF16, FGFBP1, FMOD, FOXD2, FTH1, FTL, GAL, GAL3ST4, GALNT2, GALP, GAP43, GAS7, GATA4, GFAP, GNG3, GPD1, HACL1, HELZ2, HERPUD2, HHLA1, HINT1, HK3, HMGCS1,
HNF1A, HOATZ, HOMER1, IFITM1, IFNE, IGSF6, IL40, IMPDH1, IQSEC2, ITGB6, ITM2B, ITPKA, IZUMO1, JMJD6, KANK1, KCNA5, KDM6A, KDR, KLF10, KLHL6, KRT8, KRTAP13-4, LDB2, LHFPL7, LILRB3,
LOXL2, LRBA, LRRC31, LRRIQ4, MAGEA2B, MALT1, MAML2, MAML3, MAPK8IP2, MGST1, MLF1, MLN, MMP11, MPZ, MRPL55, MRPS6, MS4A4A, MT1X, MTMR4, MUC22, MX2, MYL12B, MYO3A, NAV3, NCR1,
NDN, NEBL, NECTIN4, NET1, NKX2-6, NLGN1, NQO1, NR1I3, NTRK1, NTRK2, NUDT10, OCSTAMP, OR52N2, OR8G5, ORC5, OTOF, OXR1, P2RX2, PALMD, PARP11, PBOV1, PCDH17, PCDH18, PCDHB4, PCDHGA7,
PDCD1, PDIA4, PEX5L, PGAM4, PGLYRP2, PGRMC1, PHGR1, PIP5K1B, PKM, PNOC, POU2AF1, PPP1R12B, PRDX1, PRELP, PRR20G, PTCH1, PUM3, PYCR2, PYGL, RAB7A, RAD21, RADX, RNF224, RPL39L, RS1,
S100A9, S100Z, SEPTIN14, SERTM2, SFRP2, SH2D1A, SHTN1, SLC26A1, SLC28A2, SLC39A10, SLC39A8, SLC5A3, SLC60A1, SLC6A12, SLC6A2, SLC7A11, SLC7A9, SLFN11, SMAD3, SOHLH1, SPATA31E1, SPP1, SRGN, SRPRB, SSTR1,
STAMBPL1, STAR, STEAP1B, STX1B, SUCLA2, SUN1, SUPT7L, SYNM, SYT2, TAF7L, TBC1D15, TBX20, TCAF2, TEKT2, TEX101, TEX13C, TEX53, TFAP2A, THTPA, TMED3, TMEM119, TMEM147, TMEM35B, TMEM45B, TMSB10,
TNFAIP6, TNFRSF6B, TNFRSF9, TRIM54, TRIM74, TRMT10A, TSPAN19, TSPAN32, TTC24, TTC36, TTC39A, TTC7B, TTN, TXNRD1, TYROBP, UBIAD1, UBN2, UGT2B11, ULK2, VWA5B1, WDR1, WDR18, WDR82, WDR87, WIPI2,
XPO4, ZAP70, ZBED6, ZMYND10, ZNF529, ZNF845

Silenced gene: UBE2M
